CRB3
Homo sapiens, CM4AI KOLF21J CRISPRi Gene Perturbation Atlas, Harmonizome

Up-regulated genes (224):
WFDC13 SHE WIPF3 ADH4 C10orf88 PDE4C LRRTM2 LRRC15 CHRFAM7A SOX14 ITGB7 HS3ST4 ADAMTS5 NFIX CYP2S1 EZHIP COLEC11 MEIKIN FPR1 UNC13D CATSPER1 ALX1 CPSF1 HLA-DMB GOLGA6L4
EDDM3A CDHR1 NUTM2D B3GNT3 RIMBP2 UBR1 ANKRD55 KAZALD1 NPIPA9 PEX13 ALAS2 PSCA PTPDC1 PAX8 CA2 TNFRSF6B PALMD CROCC2 ACTN1 MPL KIF25 MARCOL PADI1 CFAP74 VSTM1
TNFSF4 FGF8 TMPRSS7 NOX1 MAP2K6 ZNF70 RFX6 PGBD4 ABCA8 CPB2 CENPC KRTDAP ULBP3 GPSM2 TMEM176A CLIC5 PLCXD2 LCN2 LTB CNTN6 PABPC1L2B DNAH2 SLC66A1 SERPINE1 LRRC43
TMEM151B RBBP6 SUGT1 MEP1B IRF7 AMHR2 TSSK6 H3-5 BAAT ATP5MGL IYD ZHX2 GNRHR ACP7 OR51M1 GPR61 TTLL13 PHOSPHO1 USP26 TMEM229B CYGB LRRC56 KLHDC1 SLC5A9 GRIN3A
HBA2 APOB RRAGB GPRASP1 AMY2B AGBL4 LSS EVPLL LETMD1 ACR SLC6A18 SMPD3 ELP3 GBP4 SPATS1 LRTM3 TEAD1 GNG8 VWA5B1 SLC10A5 RHOJ TMIGD3 PIK3R6 HES7 MANSC4
CARD18 SCT GLMN ART1 SEZ6 PAGE4 SPAAR CD34 DUOX2 ADAMTSL2 LY6G5C SYT5 ZNF324 NXF3 IGFBP2 C13orf46 PCSK5 ARR3 ZNF891 QNG1 CYRIA SLC22A25 SKIL GJB3 FKBP6
GJA4 KLF2 CNTNAP4 TLCD2 CHRNB3 RAX2 SYT15 P2RX1 OR14A16 LIME1 COX7B2 PCDHB12 GPBAR1 ECM1 TGM2 HSDL2 HMGCLL1 GALNT9 RSPH6A TLR2 LCNL1 SLC22A11 DHH MUSK CTIF
CAMK2A SLC16A14 HINFP NKPD1 PSAT1 CD96 KCNH3 SP140L COX8C PLAC8L1 UBE2U LSM10 DMP1 GMNC RSPO3 CCDC9B TNFSF10 CD38 TGM3 AIPL1 YPEL1 MLF1 HBA1 CITED1 EQTN
RTL4 FAM228A KLHDC8A NPIPB12 RGS11 RNLS FMR1NB FITM1 GPR142 GLRB PRM1 ZNF366 SEPTIN5 ZC3H11C CATSPER3 SLITRK3 MSMP PAX2 UBQLNL ALDOA ANXA8 TMEM82 NRF1 ITGA9
